Organism: Homo sapiens
Source: Enrichr library HDSigDB Human 2021
Set type: gene signatures collected for Huntington's disease research
Resource: https://www.hdinhd.org/

Genes (817):
AAK1 ABAT ABL2 ABLIM2 ABR ABTB2 ACBD6 ACYP2 ADAM23 ADAMTS17 ADARB2 ADCY1 ADCY8 ADGRB3 ADGRL3 ADRA1A AFAP1 AFF3 AGBL4 AHCYL2 AJAP1 AKAP11 AKAP6 AKAP7 ALK
AMBRA1 AMMECR1 AMPH ANK1 ANK2 ANKFN1 ANKRD12 ANKRD13C ANKRD24 ANKRD45 AP3B1 AP4S1 APBA1 APC ARB2A ARFGEF1 ARHGAP26 ARHGAP5 ARHGAP6 ARID4B ARNT2 ARPP21 ASAP1 ASIC2 ASTN2
ATAD2B ATF2 ATP11C ATP2B1 ATP2B2 ATP5PO ATP6V0B ATP6V1H ATP9A ATRN ATRNL1 ATRX ATXN1 ATXN7 AUTS2 BACH2 BBS9 BBX BCL11A BCL11B BIRC6 BRD10 BRD4 BRINP3 BTAF1
BTBD10 BTBD9 C1QTNF4 CA10 CACNA1A CACNA1C CACNA1D CACNA1E CACNA2D1 CACNA2D2 CACNA2D3 CADM1 CADPS CALN1 CAMK1 CAMK1D CAMK2A CAMK2D CAMTA1 CCDC85A CCDC88A CCNL2 CCSER1 CDC42BPA CDH10
CDH13 CDH18 CDH2 CDH20 CDH22 CDK13 CDK14 CELF2 CELF4 CEMIP CENPC CEP164 CERK CFAP54 CHD6 CHD7 CHD9 CHL1 CHM CHRM2 CHUK CIT CKAP5 CLASP1 CLMP
CLOCK CLSTN2 CLSTN3 CNNM1 CNOT4 CNR1 CNTN3 CNTN4 CNTN5 CNTN6 CNTNAP2 CNTNAP3 CNTNAP3B CNTNAP3C CNTNAP4 CNTNAP5 COL19A1 COL23A1 COL25A1 COPB1 CORO2B CPEB2 CPEB4 CREBBP CRTAC1
CSGALNACT1 CSMD1 CSMD2 CSPG5 CSPP1 CSTF3 CTNNA1 CTNNA2 CTNNA3 CTTNBP2 CUL5 CUX2 CYP4X1 CYRIA DAB1 DACH1 DCC DCLK1 DENND1A DENND1B DENND2A DENND6A DGKD DGKG DHX36
DIAPH2 DLG1 DLG2 DLGAP1 DLGAP2 DMD DNAAF9 DNAJC1 DOCK10 DOCK4 DOK6 DPF3 DPP10 DPP6 DSCAM DSCAML1 DYNC1I1 EDIL3 EEPD1 EFNA5 EGFEM1P EGFR EIF4G3 ELAVL2 ELMO1
ELMOD1 ELP4 EMC2 EML5 EML6 ENAH ENOX1 EP300 EPB41L1 EPB41L4B EPHA4 EPHA5 EPO ERBB4 ERC2 ESRRG ETV1 EXOC4 EXOC6B EXT1 FAF1 FAM110B FAM120A FAM135B FAM193A
FARP1 FARS2 FBXL17 FGD4 FGF13 FGF14 FHIT FHOD3 FLRT3 FMN2 FMNL2 FNDC1 FNDC3A FOXN3 FRMD3 FRMD4A FRMD5 FRMPD3 FRMPD4 FSTL4 FSTL5 FUS FUT8 GABBR2 GABRA2
GABRB1 GABRD GABRG3 GAD1 GAD2 GALNT1 GALNT13 GALNT14 GALNT17 GALNTL6 GAP43 GAS7 GBF1 GHR GIGYF2 GLP2R GMDS GNAS GON4L GPATCH8 GPC3 GPI GPM6A GPR158 GPR176
GPR83 GREM2 GRIA1 GRIA4 GRID2 GRIK2 GRIN1 GRIN2A GRIP1 GRK3 GRK5 GRM1 GRM3 GRM7 GRM8 GSDME GSG1L GUCY1A2 GUF1 HAPLN1 HDAC8 HECW1 HERC2 HIVEP2 HIVEP3
HS3ST2 HS3ST4 HS3ST5 HS6ST2 HS6ST3 HSPA4L HSPA8 HTR2C HUNK IGF1R IGF2BP3 IGSF11 IL1RAPL2 IQSEC1 IQSEC3 ITGA5 JAM2 JAZF1 KALRN KANSL1 KANSL1L KAZN KCNAB1 KCNB2 KCNC1
KCND2 KCND3 KCNH1 KCNH7 KCNIP1 KCNIP4 KCNMA1 KCNMB2 KCNN2 KCNQ3 KCNQ5 KCNT2 KCTD16 KCTD8 KDM6A KHDRBS2 KIAA1217 KIF1B KIF5B KIFC2 KIRREL3 KIT KLC1 KLHDC10 KLHL29
KLHL32 KMT2C KMT5B KPNA4 KRT222 L3MBTL3 LAMA3 LAMB1 LARGE1 LAS1L LCORL LDB2 LDLRAD3 LDLRAD4 LEKR1 LGI1 LGR5 LHFPL3 LIMCH1 LIN28B LIN7A LINGO2 LPGAT1 LRCH3 LRFN5
LRIG2 LRP1B LRRC4 LRRC7 LRRC8B LRRTM3 LRRTM4 LSAMP LUC7L3 LUZP2 LYSMD4 MACF1 MACROD1 MAF MAGI2 MAN1A1 MAN1C1 MAP2K4 MAPK1 MAPKAP1 MARK3 MATK MATN2 MBD5 MBNL1
MBTD1 MCTP1 MCU MDGA2 ME3 MED13 MEF2A MEGF11 MEIS2 MEMO1 METAP1D METTL23 MFN1 MGAT4C MGLL MICAL2 MICAL3 MICU1 MID1 MIX23 MKLN1 MKX MLIP MLLT3 MMP16
MNAT1 MOXD1 MPC1 MRC2 MSI2 MSRA MT-ATP6 MT-CO1 MT-CO3 MTCL1 MTF2 MTUS2 MYCBP2 MYO1E MYO9A MYRIP MYT1L NALCN NAV2 NAV3 NCALD NCAM2 NCOA2 NCOR1 NDRG4
NEBL NECAB1 NEGR1 NEK7 NELL1 NEXMIF NFIB NIPBL NKAIN2 NLGN1 NLK NMNAT2 NOL4L NOPCHAP1 NOX1 NPAS3 NPEPPS NR3C2 NR6A1 NRCAM NRF1 NRG1 NRG3 NRP1 NRSN1
NRXN1 NRXN3 NSD1 NSD3 NTM NTNG1 NTRK2 NTRK3 NWD2 NXPH1 OGT OLFM1 OLFM2 OLFM3 OPCML OSBPL10 OSBPL3 OSBPL8 OXCT1 OXR1 PACRG PACSIN1 PAFAH1B1 PAK3 PAM
PAN3 PANK1 PAPOLA PARD3 PARM1 PARP8 PBX1 PBX3 PCDH11X PCDH11Y PCDH15 PCDH7 PCDH9 PCLO PCNX1 PCP4 PCSK2 PCSK6 PDE10A PDE3A PDE4B PDE4D PDE4DIP PDE8A PDE8B
PDE9A PDS5B PDSS2 PEAK1 PEG3 PENK PHACTR1 PHC3 PHF21A PHIP PIAS1 PIAS2 PIBF1 PITPNA PITPNC1 PITPNM3 PKN2 PKNOX2 PKP4 PLA2G3 PLCB1 PLCL1 PLD5 PLXNA2 PLXNA4
PMEPA1 PNISR POU2F1 POU6F1 PPFIA4 PPIG PPM1E PPM1L PPP1CC PPP1R12B PPP1R16B PPP2R2B PPP2R5E PRDM10 PRDM16 PRICKLE2 PRKAR1B PRKCA PRKCB PRKCE PRKDC PRKG1 PROX1 PRRC2C PSMA3
PSME4 PTBP2 PTPRD PTPRG PTPRM PTPRN2 PTPRS PTPRZ1 PURG PXYLP1 QKI R3HDM1 RAB28 RAB3C RAB3GAP1 RABEP1 RABGAP1L RABL6 RAI2 RALGAPA1 RALGAPA2 RALYL RANBP17 RAPGEF5 RAPGEF6
RB1CC1 RBFOX1 RBFOX3 RBM26 RBM28 RBM5 RBMS3 RFX3 RGL1 RGS6 RGS7 RGS7BP RIMS1 RIMS4 RIT2 RNF121 RNF144B RNF180 ROBO1 ROBO2 ROCK1 RPH3A RPRD1A RPS6KB1 RSRC1
RSRP1 RTL4 RTN1 RUFY3 RUNX2 RYR2 RYR3 SBF2 SCAF8 SCAI SCAPER SCG2 SCN4B SDK1 SEC14L1 SEMA5A SEMA6D SENP6 SERGEF SETBP1 SFMBT2 SGCD SGCZ SGK1 SH3KBP1
SH3RF3 SIK3 SIPA1L2 SKP2 SLC12A5 SLC1A3 SLC24A2 SLC24A3 SLC24A5 SLC2A13 SLC4A10 SLC4A4 SLC6A1 SLC9A9 SLMAP SMCHD1 SMIM14 SMYD3 SNAP25 SNRNP48 SNTG1 SOBP SOCS2 SON SORBS1
SORCS1 SOX5 SOX6 SP4 SPAG5 SPARCL1 SPATA7 SPHKAP SPIRE1 SPOCK1 SPOCK3 SPTAN1 SPTB SRCIN1 SRGAP2 SRGAP3 SRRM2 SRRM4 SRSF2 SSBP2 SSBP4 SSH2 ST18 ST7 ST7L
ST8SIA4 STAG1 STAG2 STARD9 STMN3 STRN3 STXBP4 STXBP5L SYCP2 SYN2 SYNPR TAF15 TANGO2 TAOK1 TASP1 TAX1BP1 TBC1D19 TBC1D30 TCF4 TENM2 TENM3 THOC2 THRB THSD4 THSD7A
TIAM1 TLE2 TLK2 TM6SF1 TMEFF2 TMEM108 TMEM126A TMEM131L TMEM132C TMEM132D TMEM164 TMEM178A TMEM191B TMEM191C TMLHE TMOD1 TMX3 TNIK TNR TNRC6C TOP1 TOX TRA2A TRAFD1 TRIO
TRIP11 TRIP12 TRIP4 TRPC3 TRPC4 TRPC6 TRPM3 TRPS1 TSC22D1 TSPAN5 TSPAN7 TTC14 TTC28 TTC39C TTR U2SURP UBASH3B UBB UBC UBE3C UBN2 UNC5C UNC5D UNC79 URI1
USP14 USP34 USP47 USP48 UTRN UTY VPS13D VPS37A VPS54 VSNL1 VSTM2A VWC2 VWC2L WAC WDR17 WNK1 WWOX XKR4 XPR1 XYLT1 YLPM1 YPEL2 YY1AP1 ZBTB16 ZBTB20
ZCCHC7 ZEB2 ZFHX3 ZFHX4 ZFPM2 ZMAT4 ZMIZ1 ZMYM4 ZMYND8 ZNF385B ZNF407 ZNF521 ZNF536 ZNF608 ZNF697 ZNF804A ZNF804B

Gene set: Genes Changed In Pvalb/Th-expressing Interneurons Of R6/2 Vs WT PMID32681824
Study: PMID:32681824
